BRD-A19500257_geldanamycin_MCF7_24_h_0.04_um
Homo sapiens, Harmonizome dataset LINCS L1000 CMAP Signatures of Differentially Expressed Genes for Small Molecules

Set type: small molecule perturbation
Association: gene-small molecule associations by differential expression of gene following small molecule perturbation
Measurement: gene expression by L1000 assay

Increased expression (59):
- 1060P11.3
- ABCC5 (ATP binding cassette subfamily C member 5)
- ACKR3 (atypical chemokine receptor 3)
- AMOTL2 (angiomotin like 2)
- ARHGAP29 (Rho GTPase activating protein 29)
- BPIFA1 (BPI fold containing family A member 1)
- CAB39 (calcium binding protein 39)
- CFB (complement factor B)
- CRYZ (crystallin zeta)
- CYP4B1 (cytochrome P450 family 4 subfamily B member 1)
- DDIT4 (DNA damage inducible transcript 4)
- DPYD (dihydropyrimidine dehydrogenase)
- DUSP1 (dual specificity phosphatase 1)
- ECM1 (extracellular matrix protein 1)
- FOLR1 (folate receptor alpha)
- FXR1 (FMR1 autosomal homolog 1)
- GUSBP11 (GUSB pseudogene 11)
- H2AZ2 (H2A.Z variant histone 2)
- HLA-DPA1 (major histocompatibility complex, class II, DP alpha 1)
- HSPA1A (heat shock protein family A (Hsp70) member 1A)
- IFITM2 (interferon induced transmembrane protein 2)
- IGHD (immunoglobulin heavy constant delta)
- IGHM (immunoglobulin heavy constant mu)
- IGKC (immunoglobulin kappa constant)
- IGKV1-5 (immunoglobulin kappa variable 1-5)
- IGKV4-1 (immunoglobulin kappa variable 4-1)
- IGL (immunoglobulin lambda locus)
- IGLJ3 (immunoglobulin lambda joining 3)
- IGLL3P (immunoglobulin lambda like polypeptide 3, pseudogene)
- IGLV2-23 (immunoglobulin lambda variable 2-23)
- JCHAIN (joining chain of multimeric IgA and IgM)
- KRT18 (keratin 18)
- LCN2 (lipocalin 2)
- LDOC1 (LDOC1 regulator of NFKB signaling)
- LGALS3BP (galectin 3 binding protein)
- LIMCH1 (LIM and calponin homology domains 1)
- LOXL2 (lysyl oxidase like 2)
- LTB (lymphotoxin beta)
- LUM (lumican)
- MAP2K5 (mitogen-activated protein kinase kinase 5)
- NEBL (nebulette)
- NPTX2 (neuronal pentraxin 2)
- PAN2 (poly(A) specific ribonuclease subunit PAN2)
- PBXIP1 (PBX homeobox interacting protein 1)
- PEG10 (paternally expressed 10)
- PFN2 (profilin 2)
- PGM1 (phosphoglucomutase 1)
- PPP1R3C (protein phosphatase 1 regulatory subunit 3C)
- PRUNE2 (prune homolog 2 with BCH domain)
- QPRT (quinolinate phosphoribosyltransferase)
- REEP1 (receptor accessory protein 1)
- RFX5 (regulatory factor X5)
- ROBO1 (roundabout guidance receptor 1)
- SCGB1A1 (secretoglobin family 1A member 1)
- SLPI (secretory leukocyte peptidase inhibitor)
- SORL1 (sortilin related receptor 1)
- TCFL5 (transcription factor like 5)
- TMEM45A (transmembrane protein 45A)
- WSB1 (WD repeat and SOCS box containing 1)

Decreased expression (62):
- WSB2 (WD repeat and SOCS box containing 2)
- CDC6 (cell division cycle 6)
- LOXL1 (lysyl oxidase like 1)
- SCYL3 (SCY1 like pseudokinase 3)
- GLUL (glutamate-ammonia ligase)
- APOD (apolipoprotein D)
- EREG (epiregulin)
- KRT6A (keratin 6A)
- MDK (midkine)
- CXCL14 (C-X-C motif chemokine ligand 14)
- TIAM1 (TIAM Rac1 associated GEF 1)
- PTX3 (pentraxin 3)
- CDC25A (cell division cycle 25A)
- AREG (amphiregulin)
- BHLHE41 (basic helix-loop-helix family member e41)
- JAG1 (jagged canonical Notch ligand 1)
- TUBB2A (tubulin beta 2A class IIa)
- KRT17 (keratin 17)
- NPY1R (neuropeptide Y receptor Y1)
- NID2 (nidogen 2)
- CENPU (centromere protein U)
- DTL (denticleless E3 ubiquitin protein ligase adapter)
- ANOS1 (anosmin 1)
- EIF5 (eukaryotic translation initiation factor 5)
- ENDOD1 (endonuclease domain containing 1)
- GRIA2 (glutamate ionotropic receptor AMPA type subunit 2)
- FYN (FYN proto-oncogene, Src family tyrosine kinase)
- SERPINE1 (serpin family E member 1)
- WARS1 (tryptophanyl-tRNA synthetase 1)
- PHLDA2 (pleckstrin homology like domain family A member 2)
- GINS2 (GINS complex subunit 2)
- SPP1 (secreted phosphoprotein 1)
- EGR3 (early growth response 3)
- NDNF (neuron derived neurotrophic factor)
- FGFR3 (fibroblast growth factor receptor 3)
- SLC1A1 (solute carrier family 1 member 1)
- TM4SF1 (transmembrane 4 L six family member 1)
- FABP7 (fatty acid binding protein 7)
- SYNGR3 (synaptogyrin 3)
- FKBP14 (FKBP prolyl isomerase 14)
- TMEM47 (transmembrane protein 47)
- POLE2 (DNA polymerase epsilon 2, accessory subunit)
- GDF15 (growth differentiation factor 15)
- SULT1C2 (sulfotransferase family 1C member 2)
- MELK (maternal embryonic leucine zipper kinase)
- PDE4B (phosphodiesterase 4B)
- PIK3R1 (phosphoinositide-3-kinase regulatory subunit 1)
- SERPINE2 (serpin family E member 2)
- GNAI1 (G protein subunit alpha i1)
- SEMA6A (semaphorin 6A)
- EPS8 (EGFR pathway substrate 8, signaling adaptor)
- MAN1A1 (mannosidase alpha class 1A member 1)
- KRT14 (keratin 14)
- NTRK2 (neurotrophic receptor tyrosine kinase 2)
- CCNE2 (cyclin E2)
- FEN1 (flap structure-specific endonuclease 1)
- GJA1 (gap junction protein alpha 1)
- TLR4 (toll like receptor 4)
- F2RL1 (F2R like trypsin receptor 1)
- INHBA (inhibin subunit beta A)
- HBB (hemoglobin subunit beta)
- FABP5 (fatty acid binding protein 5)
